# OA-10-PB21_0.01uM

Organism: Homo sapiens
Source: Harmonizome dataset NIBR DRUG-seq U2OS MoA Box Gene Expression Profiles
Set type: drug perturbation
Association: gene-drug perturbation associations by differential expression of gene following drug perturbation
Measurement: gene expression by RNA-seq

Dose=0.01uM, Tiospirone, alpha1-Adrenoceptor Antagonists targeting ADRA1B, HTR1E, HTR1F (Novartis, 55752)

Increased expression (107):
UQCRQ, RPLP1, UQCR10, RPS21, RPLP2, TMSB10, CHCHD2, UQCR11, RPS16, TMEM258, COX5B, TMEM256, OST4, UBA52, RPS23, RPL39, RPS27A, COX7A2, RPS17, FAU, RPS29, S100A2, RPL35, POLR2L, COX6B1,
ATP5MG, SSR4, RPL27, DDTL, RPS10, C5orf46, NDUFA11, RPL34, NDUFB2, NAA38, ROMO1, S100A6, COXFA4, RSL24D1, LAMTOR4, RPL26, RPL41, PRDX1, RBX1, RPL27A, NDUFB11, ATOX1, PSMB6, RPS27, COX6A1,
CHURC1-FNTB, GSTP1, PFDN5, NDUFB9, RPS3A, RPS19, RPS9, ZNF90, ATP5F1E, RPL31, UBL5, MYL12B, RPS13, NDUFA13, ATP5MC1, ZNHIT1, NDUFA2, C12orf57, BEST1, VPS28, RPS3, PSMB3, SNRPD2, PSMB1, COX14,
POLR2G, UBC, RPL19, ATP5PO, RNF181, RPS27L, HDGF, SNRPG, ATP5MF, RPL18, RPS20, RPS18, TRAPPC2L, NDUFS5, LGALS1, RPL9, TALDO1, RPL32, DPY30, RPL37, ANXA2, RPL12, SF3B5, BTN3A3, UQCRH,
HAPLN1, RBM8A, DYNLL1, RPS15, BRIX1, PHPT1, TOMM7

Decreased expression (45):
- NFKBIA (NFKB inhibitor alpha)
- PPDPF (pancreatic progenitor cell differentiation and proliferation factor)
- LRRC37B (leucine rich repeat containing 37B)
- MYL6 (myosin light chain 6)
- RPL11 (ribosomal protein L11)
- RXYLT1 (ribitol xylosyltransferase 1)
- APP (amyloid beta precursor protein)
- C12orf43 (chromosome 12 open reading frame 43)
- ZNF740 (zinc finger protein 740)
- DNAJC11 (DnaJ heat shock protein family (Hsp40) member C11)
- PRR11 (proline rich 11)
- PMEPA1 (prostate transmembrane protein, androgen induced 1)
- PKM (pyruvate kinase M1/2)
- KPNB1 (karyopherin subunit beta 1)
- SPG21 (SPG21 abhydrolase domain containing, maspardin)
- SF3B6 (splicing factor 3b subunit 6)
- FHL2 (four and a half LIM domains 2)
- CDC20 (cell division cycle 20)
- TLN1 (talin 1)
- RBPJ (recombination signal binding protein for immunoglobulin kappa J region)
- DTNB (dystrobrevin beta)
- RRP1B (ribosomal RNA processing 1B)
- KRT81 (keratin 81)
- DDB2 (damage specific DNA binding protein 2)
- TARDBP (TAR DNA binding protein)
- PRPF19 (pre-mRNA processing factor 19)
- ATP6V0C (ATPase H+ transporting V0 subunit c)
- EIF3B (eukaryotic translation initiation factor 3 subunit B)
- MRPS27 (mitochondrial ribosomal protein S27)
- FLII (FLII actin remodeling protein)
- PHGDH (phosphoglycerate dehydrogenase)
- DNAJC5 (DnaJ heat shock protein family (Hsp40) member C5)
- SLC27A1 (solute carrier family 27 member 1)
- RBFA (ribosome binding factor A)
- PPME1 (protein phosphatase methylesterase 1)
- CLUH (CLUH binding protein of NUMT mRNA)
- MCM3 (minichromosome maintenance complex component 3)
- PPP2R1A (protein phosphatase 2 scaffold subunit Aalpha)
- MRPS2 (mitochondrial ribosomal protein S2)
- WTAP (WT1 associated protein)
- HARBI1 (harbinger transposase derived 1)
- ANKFY1 (ankyrin repeat and FYVE domain containing 1)
- RBFOX2 (RNA binding fox-1 homolog 2)
- PEA15 (proliferation and apoptosis adaptor protein 15)
- EIF3C (eukaryotic translation initiation factor 3 subunit C)

Link: https://pubchem.ncbi.nlm.nih.gov/compound/55752
